Atac Mll-Enl Ebp Hoxa GSE153622 2
Mus musculus, Enrichr library RNAseq Automatic GEO Signatures Mouse

Study: GSE153622
Set type: genes differentially expressed between conditions of a GEO RNA-seq study

Up-regulated or higher (250):
Palm, Itm2a, Zfp345, Tns1, Cxadr, Klra17, Ahr, Unc5b, Ankrd54, Bcor, Lipe, Paox, Pdgfrl, H2-DMb2, Penk, Slc27a2, H2-DMa, Taf2, Sub1, Dio2, Kcnn4, Prss57, Ces2g, Cd244a, Ganc,
Smarcd1, Dapp1, Rnf150, Slc39a9, Gorasp1, Prorp, Dsp, Clec18a, Cd34, Igf2r, Rab37, Csn2, Pou4f1, Epx, Ppp4r3a, Cdca7l, Rnf167, Gtsf1, Zfp622, Cep128, Dsel, Tmem52b, Tspan32, S100a4, Traf3,
Bahcc1, Ikzf2, Serpinb10, Il12rb1, Ahrr, Adora3, Hmga2, Selenom, Cpsf3, Ddx1, Pabpc1, Kcnq3, Map3k6, Ptprr, Ano8, Drosha, Anks3, Plcb2, Spns2, Perp, Nanos1, Stk32c, Tob2, Itch, Hif3a,
Tespa1, Tns4, Cemip2, Asb2, Erg28, Ciita, Hmgn1, Prps1l3, Scn3a, Gpr174, Prg3, Plekhg3, Grb14, Scin, Tmem108, Cbfa2t3, Prkag2, Eif3h, Rcn1, Aff3, Daglb, Amz1, Ppp2r5e, Pigh, Ipcef1,
Slc13a3, Mmp25, Lratd2, Jaml, Rps7-ps3, Arhgap39, Pnn, Ablim1, Ripor1, Ano4, Gm9821, Atxn7l1, Rapsn, Cxcr2, Ear1, Zfyve19, LHFP, Sema4a, Mex3b, Kcng2, Bag5, Cebpb, Hspa2, Ccdc149, Dpy19l3,
Arl4a, Hmgb3, Plekhh2, Cracr2b, Bcap29, Rps7, Tmem215, Heatr5a, Tmed3, Net1, Myo16, Zbed4, Scaf11, Maoa, Frat2, Zfp467, Ckap4, Rapgef3, Acss1, Syne1, Rhob, Pdgfrb, Zbtb34, Cpa3, 4921513I03Rik,
H2-Ab1, Rtkn, Mcrip1, Nqo1, Rnf139, Cideb, Gfod1, Tle6, Dicer1, Tshz1, Cog5, Adamts17, Wnk3, Trappc12, Rfx3, Acp3, Mnat1, Ptp4a3, P2rx5, Slc22a15, Serpina1e, Xlr3a, Nrgn, Gm44245, Nrip1,
Cenatac, Frat1, Jak2, Rfx7, Prkcb, Fntb, Ank, Ywhaq, Ear6, Igfbp4, Tmem106c, H2-Aa, Slco4c1, Tmem53, Cebpe, Arsb, Vdr, Zbtb16, Celsr1, Cbx5, Vamp5, Map3k9, Ceacam1, Itsn1, Cited2,
Rpl30, Sox4, Ankrd63, Bank1, Rogdi, Tdrd5, Tfap4, Tbc1d22a, Ppp2r3c, Spns3, Cst7, Cftr, Itgb7, Ifitm1, Eif4b, Flt3, Rab38, Mvb12b, Pigz, Orai2, Macroh2a1, St6gal1, Dus4l, Tpcn1, Cerk,
Gramd4, Ltc4s, Arhgef38, Nrxn1, Sh3bp1, Hdc, Setd3, Zfp24, 9830107B12RIK, Srl, 5031439G07Rik, Rflnb, H2-Eb1, Irs2, Zranb3, Hipk2, Nwd1, Meis2, Slc38a1, Prob1, Rps29, Scfd1, Csgalnact1, Gpr183, Sec22c

Down-regulated or lower (250):
1600014C10Rik, Abca3, Acadl, Acadvl, Acvr1b, Adgrb1, Adipor2, Adissp, Aff2, Ak2, Akr1b1, Alas1, Aldh3b1, Aldh9a1, Anxa4, Ap2b1, Aplp2, App, Arhgef7, Arid1b, Arid2, Armc8, Arsg, Asah1, Atg4d,
Atp6ap2, Atp6v0a1, Atp6v0c, Atp6v1e1, Atp6v1h, Atp8b4, B3gnt3, Bcl2l13, Bltp3b, Blvrb, Calu, Capg, Capn1, Casp8, Cbr1, Ccl6, Cd47, Cdkn2d, Cenpb, Cenpv, Cfap57, Cgnl1, Chp1, Chsy1, Clic4,
Clip1, Clock, Cndp2, Cox17, Cpt1a, Cstb, Ctbp2, Ctsa, Ctsd, Ctsl, Cyp4v3, Dcaf6, Dip2a, Dip2c, Dnase2a, Dnmt3l, Dock7, Dpp7, Dstn, Dusp5, E2f2, Ece1, Ech1, Efhd2, Ehbp1,
Ehd1, Eif4g3, Epb41l2, Eps8l3, Ero1b, Esrra, Esyt1, F7, Fam107b, Fam168a, Fam78b, Fbxl14, Flot2, Fnbp1l, Fndc3b, Ftl1, Fzd7, Gal, Galnt7, Ghdc, Glmp, Glra3, Gm10053, Gna12, Gng12,
Gnptab, Gns, Grap, Gsr, Gypc, Hdac1, Hpgd, Hsf2, Ier5, Ift57, Impa1, Inf2, Irak2, Itga6, Itm2c, Mpp1, Lasp1, Lats2, Limd1, Litaf, Lrp11, Lrrc8b, Lrrfip1, Lsm14b, Ly75,
Lzts3, Map1lc3b, Map4k2, Map4k3, Mapk7, Matn2, Mavs, Mcemp1, Mgat4b, Mmp19, Mpc2, Mtf1, Mvp, Nabp1, Ncf1, Ncoa4, Ndel1, Nfe2l1, Npc1, Cnp, Nptn, Nrp2, Nup210, Optn, Osbpl9,
Otogl, Pcyox1, Pdcd4, Pde3b, Pde8a, Pea15a, Pex19, Pigp, Plcb1, Pld4, Plekhb2, Plin2, Plxna1, Ppfibp1, Ppp2r5a, Ppt2, Prdx4, Preb, Prkar2a, Prkd3, Prrc2b, Qsox1, Rapgef5, Rassf10, Rassf3,
Rell1, Renbp, Rhbdf2, Rhoq, Ric1, Rps6kc1, Sash1, Sbf2, Selenow, Serpinf1, Sfmbt1, Sgk1, Sgms2, Sgpl1, Shoc2, Sidt2, Sirt2, Slc12a6, Gda, Slc25a20, Slc25a25, Slc27a1, Slc31a1, Slc49a4, Slc52a2,
Slc6a6, Smad1, Snx2, Snx5, Sort1, Spats2, Spry2, Sqstm1, Stat3, Stat5b, Stau2, Stim1, Svil, Tanc1, Tapt1, Tbc1d24, Tbcel, Tbrg1, Tcf12, Tfec, Tgoln1, Tle3, Tmc7, Tmed9, Tmlhe,
Tmsb15b1, Tmsb15l, Tpp1, Trappc2l, Trim3, Trp53i13, Ttc3, Tulp4, Txndc12, Uap1, Uap1l1, Ugp2, Vmp1, Vps26a, Vps29, Wsb2, Xbp1, Zbtb4, Zcchc3, Zfp449, Zfp777, Zmynd11, Zswim6, Zw10, Zwint
